Organism: Homo sapiens
Source: Enrichr library LINCS L1000 Chem Pert
Set type: genes differentially expressed after treatment with a drug or compound
Resource: https://clue.io/

Up-regulated or higher (82):
- RAB11FIP2 (RAB11 family interacting protein 2)
- ERAP1 (endoplasmic reticulum aminopeptidase 1)
- TAPBPL (TAP binding protein like)
- DGCR6L (DiGeorge syndrome critical region gene 6 like)
- GUF1 (GTP binding elongation factor GUF1)
- PARM1 (prostate androgen-regulated mucin-like protein 1)
- NPAS2 (neuronal PAS domain protein 2)
- FASTKD2 (FASTK mitochondrial RNA regulator 2)
- CYLD (CYLD lysine 63 deubiquitinase)
- NOX4 (NADPH oxidase 4)
- NRG1 (neuregulin 1)
- LHCGR (luteinizing hormone/choriogonadotropin receptor)
- PKP3 (plakophilin 3)
- SLC35A1 (solute carrier family 35 member A1)
- ITGB3 (integrin subunit beta 3)
- DBP (D-box binding PAR bZIP transcription factor)
- CNOT7 (CCR4-NOT transcription complex subunit 7)
- EI24 (EI24 autophagy associated transmembrane protein)
- CALU (calumenin)
- TOR1AIP1 (torsin 1A interacting protein 1)
- HERC5 (HECT and RLD domain containing E3 ubiquitin protein ligase 5)
- CCDC177 (coiled-coil domain containing 177)
- TRAK2 (trafficking kinesin protein 2)
- CHCHD7 (coiled-coil-helix-coiled-coil-helix domain containing 7)
- STUB1 (STIP1 homology and U-box containing protein 1)
- RTN3 (reticulon 3)
- EDEM3 (ER degradation enhancing alpha-mannosidase like protein 3)
- ZNF83 (zinc finger protein 83)
- ACKR4 (atypical chemokine receptor 4)
- ARHGAP11A (Rho GTPase activating protein 11A)
- ADA (adenosine deaminase)
- APOE (apolipoprotein E)
- CPNE3 (copine 3)
- ITGA4 (integrin subunit alpha 4)
- EMG1 (EMG1 N1-specific pseudouridine methyltransferase)
- DIMT1 (DIM1 rRNA methyltransferase and ribosome maturation factor)
- PLK1 (polo like kinase 1)
- KIF22 (kinesin family member 22)
- ATP2B1 (ATPase plasma membrane Ca2+ transporting 1)
- NR2F6 (nuclear receptor subfamily 2 group F member 6)
- HUS1 (HUS1 checkpoint clamp component)
- RAD50 (RAD50 double strand break repair protein)
- CASC3 (CASC3 exon junction complex subunit)
- PGGT1B (protein geranylgeranyltransferase type I subunit beta)
- CEP83 (centrosomal protein 83)
- ST3GAL6 (ST3 beta-galactoside alpha-2,3-sialyltransferase 6)
- OR7A5 (olfactory receptor family 7 subfamily A member 5)
- GDF10 (growth differentiation factor 10)
- ACTB (actin beta)
- CMPK1 (cytidine/uridine monophosphate kinase 1)
- GCLC (glutamate-cysteine ligase catalytic subunit)
- MTMR7 (myotubularin related protein 7)
- NSUN5 (NOP2/Sun RNA methyltransferase 5)
- CCL18 (C-C motif chemokine ligand 18)
- GNL3L (G protein nucleolar 3 like)
- RARB (retinoic acid receptor beta)
- PCLAF (PCNA clamp associated factor)
- ACSL1 (acyl-CoA synthetase long chain family member 1)
- INPP5D (inositol polyphosphate-5-phosphatase D)
- UBQLN2 (ubiquilin 2)
- PRDM2 (PR/SET domain 2)
- ABCA6 (ATP binding cassette subfamily A member 6)
- P2RY13 (purinergic receptor P2Y13)
- C6orf62 (chromosome 6 open reading frame 62)
- WSB1 (WD repeat and SOCS box containing 1)
- SEC63 (SEC63 protein translocation regulator)
- RASGRP2 (RAS guanyl releasing protein 2)
- TJAP1 (tight junction associated protein 1)
- FUBP1 (far upstream element binding protein 1)
- CALCRL (calcitonin receptor like receptor)
- HUNK (hormonally up-regulated Neu-associated kinase)
- DDIT4 (DNA damage inducible transcript 4)
- ZNF821 (zinc finger protein 821)
- ETF1 (eukaryotic translation termination factor 1)
- ABCA5 (ATP binding cassette subfamily A member 5)
- PSMB10 (proteasome 20S subunit beta 10)
- HESX1 (HESX homeobox 1)
- MOG (myelin oligodendrocyte glycoprotein)
- FZR1 (fizzy and cell division cycle 20 related 1)
- FBXO24 (F-box protein 24)
- AOX1 (aldehyde oxidase 1)
- IQGAP1 (IQ motif containing GTPase activating protein 1)

Down-regulated or lower (132):
- ACTA1 (actin alpha 1, skeletal muscle)
- ACTB (actin beta)
- ACTR5 (actin related protein 5)
- ADAM5 (ADAM metallopeptidase domain 5 (pseudogene))
- ADCY1 (adenylate cyclase 1)
- ADGRE3 (adhesion G protein-coupled receptor E3)
- ADSS2 (adenylosuccinate synthase 2)
- AGGF1 (angiogenic factor with G-patch and FHA domains 1)
- AHNAK (AHNAK nucleoprotein)
- ALAD (aminolevulinate dehydratase)
- ALOX12 (arachidonate 12-lipoxygenase, 12S type)
- ANKHD1 (ankyrin repeat and KH domain containing 1)
- AP1M2 (adaptor related protein complex 1 subunit mu 2)
- APAF1 (apoptotic peptidase activating factor 1)
- APOOL (apolipoprotein O like)
- APPBP2 (amyloid beta precursor protein binding protein 2)
- ARHGAP26 (Rho GTPase activating protein 26)
- ARHGAP35 (Rho GTPase activating protein 35)
- ARHGEF40 (Rho guanine nucleotide exchange factor 40)
- ARMC8 (armadillo repeat containing 8)
- ASB1 (ankyrin repeat and SOCS box containing 1)
- ASB8 (ankyrin repeat and SOCS box containing 8)
- ASTN1 (astrotactin 1)
- ATF4 (activating transcription factor 4)
- ATP5MJ (ATP synthase membrane subunit j)
- ATP6V1D (ATPase H+ transporting V1 subunit D)
- ATP8B2 (ATPase phospholipid transporting 8B2)
- BACH1 (BTB domain and CNC homolog 1)
- BNIP3 (BCL2 interacting protein 3)
- BTD (biotinidase)
- BTN3A1 (butyrophilin subfamily 3 member A1)
- CADM4 (cell adhesion molecule 4)
- CAMK2G (calcium/calmodulin dependent protein kinase II gamma)
- CD47 (CD47 molecule)
- CD84 (CD84 molecule)
- CD86 (CD86 molecule)
- CDC16 (cell division cycle 16)
- CDC27 (cell division cycle 27)
- CDH18 (cadherin 18)
- CDHR1 (cadherin related family member 1)
- CDK2 (cyclin dependent kinase 2)
- CDKL5 (cyclin dependent kinase like 5)
- CES3 (carboxylesterase 3)
- CHEK1 (checkpoint kinase 1)
- CIAO3 (cytosolic iron-sulfur assembly component 3)
- CIB2 (calcium and integrin binding family member 2)
- CNTLN (centlein)
- COG7 (component of oligomeric golgi complex 7)
- COL5A1 (collagen type V alpha 1 chain)
- CYP2D6 (cytochrome P450 family 2 subfamily D member 6 (gene/pseudogene))
- CYP3A43 (cytochrome P450 family 3 subfamily A member 43)
- CYP51A1 (cytochrome P450 family 51 subfamily A member 1)
- DAXX (death domain associated protein)
- DCAKD (dephospho-CoA kinase domain containing)
- DEGS1 (delta 4-desaturase, sphingolipid 1)
- DNAJC4 (DnaJ heat shock protein family (Hsp40) member C4)
- DUSP3 (dual specificity phosphatase 3)
- EDA2R (ectodysplasin A2 receptor)
- EED (embryonic ectoderm development)
- EGFR (epidermal growth factor receptor)
- EIF4EBP1 (eukaryotic translation initiation factor 4E binding protein 1)
- ELMO1 (engulfment and cell motility 1)
- ERLIN1 (ER lipid raft associated 1)
- ESS2 (ess-2 spliceosome associated protein)
- FAM162A (family with sequence similarity 162 member A)
- FAM50A (family with sequence similarity 50 member A)
- FERMT2 (FERM domain containing kindlin 2)
- FGFR2 (fibroblast growth factor receptor 2)
- FOLH1 (folate hydrolase 1)
- FRAT2 (FRAT regulator of Wnt signaling pathway 2)
- GABRG2 (gamma-aminobutyric acid type A receptor subunit gamma2)
- GAS7 (growth arrest specific 7)
- GDF2 (growth differentiation factor 2)
- GDI2 (GDP dissociation inhibitor 2)
- GFI1B (growth factor independent 1B transcriptional repressor)
- GJB5 (gap junction protein beta 5)
- GK (glycerol kinase)
- GLP2R (glucagon like peptide 2 receptor)
- GNPDA1 (glucosamine-6-phosphate deaminase 1)
- GORASP2 (golgi reassembly stacking protein 2)
- GPX7 (glutathione peroxidase 7)
- GTF2E2 (general transcription factor IIE subunit 2)
- GUCY1A2 (guanylate cyclase 1 soluble subunit alpha 2)
- H2AC4 (H2A clustered histone 4)
- H2AC8 (H2A clustered histone 8)
- HDGFL3 (HDGF like 3)
- HNRNPH2 (heterogeneous nuclear ribonucleoprotein H2)
- IKBKE (inhibitor of nuclear factor kappa B kinase subunit epsilon)
- IL1B (interleukin 1 beta)
- JMJD6 (jumonji domain containing 6, arginine demethylase and lysine hydroxylase)
- KIFBP (kinesin family binding protein)
- LAGE3 (L antigen family member 3)
- LHX2 (LIM homeobox 2)
- LST1 (leukocyte specific transcript 1)
- MAP2K3 (mitogen-activated protein kinase kinase 3)
- MYL9 (myosin light chain 9)
- NGRN (neugrin, neurite outgrowth associated)
- NOP14-AS1 (NOP14 antisense RNA 1)
- NPEPL1 (aminopeptidase like 1)
- ODAD2 (outer dynein arm docking complex subunit 2)
- OXCT1 (3-oxoacid CoA-transferase 1)
- PAFAH1B3 (platelet activating factor acetylhydrolase 1b catalytic subunit 3)
- PIK3CA (phosphatidylinositol-4,5-bisphosphate 3-kinase catalytic subunit alpha)
- PKLR (pyruvate kinase L/R)
- PLEKHH3 (pleckstrin homology, MyTH4 and FERM domain containing H3)
- PLXNA1 (plexin A1)
- PPID (peptidylprolyl isomerase D)
- PROS1 (protein S)
- PRX (periaxin)
- PSME2 (proteasome activator subunit 2)
- PTBP2 (polypyrimidine tract binding protein 2)
- PUM2 (pumilio RNA binding family member 2)
- RAB31 (RAB31, member RAS oncogene family)
- RAI14 (retinoic acid induced 14)
- REEP4 (receptor accessory protein 4)
- RFX1 (regulatory factor X1)
- RFX5 (regulatory factor X5)
- RPA1 (replication protein A1)
- RREB1 (ras responsive element binding protein 1)
- SATB1 (SATB homeobox 1)
- SMYD3 (SET and MYND domain containing 3)
- SNCA (synuclein alpha)
- SNHG20 (small nucleolar RNA host gene 20)
- STAT5B (signal transducer and activator of transcription 5B)
- SZRD1 (SUZ RNA binding domain containing 1)
- TFDP1 (transcription factor Dp-1)
- TIMM17B (translocase of inner mitochondrial membrane 17B)
- TOR1A (torsin family 1 member A)
- TRAM2 (translocation associated membrane protein 2)
- VCAN (versican)
- WDR26 (WD repeat domain 26)
- ZC2HC1C (zinc finger C2HC-type containing 1C)

Gene set: CPC018 A549 24H-sib 1893-10.0
